Gene list: Genes Down-Regulated In Non-myotonic Dystrophy Markers In Human Skeletal Muscle GSE48828
Species: Mus musculus
Database: Enrichr library HDSigDB Mouse 2021
Study: GSE48828
Set type: gene signatures collected for Huntington's disease research
Resource: https://www.hdinhd.org/

Genes (1748):
Aar2 Aatf Abcc4 Abce1 Abcf2 Abhd17b Abhd4 Abhd5 Abitram Ablim2 Abtb1 Ace2 Acin1 Acot13 Acot7 Acot8 Acsl4 Actr1a Actr1b Adam17 Adamts17 Adamts4 Adck2 Adm Adora3
Adprs Adra1d Adrm1 Aen Aftph Ago2 Agtrap Ahcy Ahsa1 Aip Ak9 Akap8l Akirin1 Akirin2 Akr1a1 Aldh1l1 Aldoa Alg3 Alkbh1 Alkbh2 Alox5ap Alpk1 Amd1 Amfr Ampd3
Anapc11 Anapc15-ps Anapc2 Angptl7 Ankrd1 Ankrd2 Ankrd49 Ankrd54 Anxa2 Aox1 Ap1ar Ap2a1 Ap2s1 Apba3 Apeh Apex2 Apmap Apold1 Aprt Aqp3 Areg Arf1 Arfgap3 Arg2 Arid5a
Arl8b Arrdc2 Arrdc3 Arsk Art3 Asns Asnsd1 Atad2 Atad3a Atf1 Atg101 Atg12 Atg16l1 Atg9a Atg9b Atic Atoh1 Atoh8 Atox1 Atp1a1 Atp6v0b Atp6v0d1 Aup1 Axin1 Azi2
B3gat3 B3gnt5 B4galnt2 B4galt3 B4galt5 Bach1 Bad Bag1 Bag2 Bag3 Bag6 Bahd1 Bard1 Batf Bax Baz1a Bbs10 Bcap29 Bcar1 Bccip Bcl2l1 Bcl2l12 Bcl6 Bcl7b Bex1
Bfar Bin3 Bloc1s1 Bloc1s2 Blvrb Bmp8a Bmpr1b Bmyc Bnip1 Bod1 Boll Bri3 Brix1 Brms1 Brms1l Btg1 Bud13 Bud23 Bud31 Bysl Bzw1 C1qa C1qb C1qc C3ar1
C4b C5ar1 Cadm1 Calcoco2 Calr Camk2n2 Cap1 Card19 Card6 Carm1 Casp3 Casp7 Cast Cbfb Cbll1 Ccdc107 Ccdc117 Ccdc124 Ccdc126 Ccdc137 Ccdc174 Ccdc32 Ccdc59 Ccdc62 Ccdc71l
Ccdc86 Ccne1 Cct2 Cct3 Cct4 Cct5 Cct6a Cct7 Cct8 Cd14 Cd160 Cd163 Cd2bp2 Cd320 Cd55 Cd63 Cd68 Cd79b Cda Cdc26 Cdc34 Cdc37l1 Cdc42ep4 Cdc7 Cdca5
Cdca7 Cdk11b Cdk2 Cdk2ap2 Cdk4 Cdkn1a Cdkn2aip Cdyl Cebpb Cebpd Cebpg Cenpo Cenpp Cenpv Cenpx Cetn2 Cfap36 Cfb Cgref1 Cgrrf1 Ch25h Chac1 Chac2 Chaf1b Chchd2
Chchd5 Chmp1b Chst3 Chtf8 Chuk Churc1 Ciao2b Cib1 Cinp Cish Cks2 Cldn5 Clec18a Clk3 Clpp Clptm1 Cltb Cmss1 Cnih1 Cnih4 Cnot10 Cnot12 Cnot8 Cnpy3 Cnr1
Coa7 Coa8 Coasy Cobl Cog2 Cog4 Commd6 Comp Comt Cope Cops3 Cops8 Cops9 Coq10b Cox14 Cox5b Cox6a2 Cox7a1 Cp Cpne8 Cpsf3 Cpsf4 Creb3 Crebrf Crk
Crls1 Crtc2 Cry1 Csnk1a1 Cspp1 Csrnp1 Ctnnal1 Ctns Ctsb Ctsd Ctsh Ctsl Ctu1 Cuedc2 Cuta Cxcl5 Cxcr4 Cyp19a1 Cyp1b1 Cyp4b1 Cystm1 Daglb Dap3 Dapk3 Daxx
Dazap2 Dcaf12 Dcaf13 Dcaf4 Dctn2 Dctpp1 Dcun1d4 Dcxr Ddit4 Ddx10 Ddx21 Ddx23 Ddx39a Ddx47 Ddx49 Ddx52 Ddx54 Ddx56 Ddx59 Dedd Dedd2 Dek Dennd4a Depp1 Derl2
Des Dhps Dhrs7 Dhx15 Dhx37 Diaph1 Dimt1 Dkc1 Dll4 Dlx6 Dnaaf2 Dnaja1 Dnaja3 Dnajb11 Dnajb5 Dnajb6 Dnajb9 Dnajc1 Dnajc8 Dnm2 Dnm3 Dnpep Dnttip2 Dpf2 Dph2
Dph3 Dph5 Dpm2 Dpp9 Drap1 Drc10 Drg1 Drg2 Dtx3l Dus3l Dusp13 Dusp14 Dusp22 Dusp23 Dusp8 Dvl1 E2f3 E2f4 E2f6 Eaf1 Ebna1bp2 Echdc3 Eci1 Ecsit Ect2
Edem2 Edem3 Edf1 Edn1 Ednrb Eef1akmt1 Eef1b2 Eef1d Eef2 Eepd1 Efna1 Efna2 Efna4 Eftud2 Egln3 Eif1 Eif2a Eif2ak3 Eif2b2 Eif2b4 Eif2s1 Eif3b Eif3d Eif3e Eif3g
Eif3h Eif3i Eif3k Eif3l Eif3m Eif4a1 Eif4a3l1 Eif4ebp1 Eif6 Elf1 Elk1 Ell Ell2 Elmo2 Elmod1 Elof1 Emc3 Emc6 Emc8 Emd Emg1 Emx1 En2 Endog Eno1b
Enox2 Eomes Epb41 Ercc1 Ergic3 Eri1 Eri3 Erlin1 Ero1a Erp44 Errfi1 Etf1 Ets2 Etv5 Etv6 Evi2a Exoc8 Exosc1 Exosc5 Ezh2 Ezr F2rl3 Faf1 Fam107a Fam167b
Fam174c Fam32a Fam50a Fam89b Fance Fau Fbl Fbln2 Fbxo25 Fbxo31 Fbxo5 Fbxo6 Fbxo8 Fbxw5 Fcer1g Fcgbpl1 Fcmr Fem1b Fev Fgf13 Fis1 Fjx1 Fkbp4 Fkbp5 Fkbp6
Fkbp9 Flad1 Flot1 Flvcr2 Fnbp1l Fndc3b Fndc4 Fndc8 Fosl2 Foxd3 Foxe1 Foxk2 Foxl2 Foxo1 Foxo3 Foxs1 Fpr1 Ftsj1 Fundc2 Furin Fyb2 Fyttd1 G3bp1 Gabarap Gabarapl1
Gabpb1 Gadd45a Gadd45b Gadd45g Gadd45gip1 Gal Galnt14 Galnt15 Gart Gas6 Gatad2a Gatc Gatm Gbx2 Gclm Gcnt2 Gcnt4 Gdf15 Gdf7 Gdi2 Gemin4 Gemin6 Get3 Get4 Gfus
Ggh Ggt7 Gid4 Gipc1 Git1 Gkap1 Gla Glrx Glrx2 Glud1 Glul Gmeb1 Gmfg Gmnn Gmppa Gmps Gna13 Gnb2 Gng12 Gng13 Gng5 Gnl2 Gnl3 Gnpnat1 Golt1b
Gorasp2 Gpn1 Gpn2 Gps1 Gpx2 Gpx3 Gpx4 Gramd1a Grap Grb10 Grem1 Grk6 Grpel1 Grwd1 Gsc2 Gsk3a Gspt1 Gstp1 Gtf2b Gtf2e2 Gtf2h1 Gtf2h5 Gtf2ird1 Gtf3a Gtpbp4
Guk1 Gypc Gzmn H2ac12 H2ax H2az1 H2bc12 H2bc14 H3c13 Hand1 Hat1 Haus1 Haus2 Haus6 Haus7 Hbegf Hbp1 Hcfc2 Hck Hdgf Heatr1 Hebp2 Hectd3 Hes1 Hes6
Hgs Hikeshi Hilpda Hinfp Hk2 Hmgb3 Hnrnpf Hopx Hoxa13 Hoxc10 Hp Hpcal4 Hs6st3 Hscb Hsd17b10 Hsf1 Hspa13 Hspa1a Hspa1b Hspa1l Hspb1 Hspb8 Hspbap1 Hspd1 Hspe1-rs1
Hsph1 Htatip2 Hyal2 Hyou1 Icam1 Icam2 Ier3 Ier5 Ifi30 Ifitm1 Ifitm2 Ifngr1 Ifrd1 Ifrd2 Ift22 Igfbp3 Ikbip Il10rb Il12rb2 Il18 Il1r1 Il1rap Il1rl1 Il24 Ilf2
Ilrun Imp4 Impa2 Impdh2 Inhbb Inpp5k Ints10 Ints12 Ints13 Ints6 Ints8 Ip6k3 Ipmk Ipo4 Ipo5 Ipo7 Irak1 Irak2 Irf2bpl Irf7 Irs2 Isca2 Isg20l2 Itga10 Itga5
Itpkc Itprip Itsn2 Ivns1abp Jade3 Jagn1 Jmjd6 Jsrp1 Jtb Kansl1l Kansl2 Kat8 Katna1 Kbtbd8 Kcmf1 Kcnab2 Kcne2 Kcng1 Kcnk15 Kcnk9 Kctd2 Kctd8 Kdm1a Kdsr Keap1
Khdrbs3 Klf11 Klf15 Klf9 Klhl21 Klhl23 Klhl30 Klhl40 Klhl8 Kmt5a Krcc1 Krtcap2 Kxd1 Lage3 Lamtor2 Lamtor5 Layn Lbhd1 Lbp Lcorl Ldlrad3 Leng1 Lhfpl4 Lhx5 Lims1
Lin37 Lix1l Lman2 Lmnb1 Lmo4 Lmx1b Lonrf1 Lonrf3 Lrfn3 Lrif1 Lrp10 Lrrc59 Lrwd1 Lsg1 Lsm1 Lsm10 Lsm14b Lsm2 Lsm4 Lsm7 Ltv1 Ly6k Lyar Lyl1 Lyrm4
Macir Macroh2a1 Mad2l1 Mad2l2 Maf1 Mafa Maff Mafk Mak16 Manea Manf Map1lc3b Map2k2 Map2k7 Map3k5 Map3k8 Mapk12 Mapk3 Mapk8ip2 Mapkapk2 Mapkapk3 Mapkapk5 Marchf3 Maz Mbd1
Mbp Mc5r Mcfd2 Mcm7 Mcmbp Mcoln1 Mcph1 Mea1 Med11 Med16 Med21 Med25 Med27 Med28 Med29 Med8 Medag Mettl1 Mettl22 Mfge8 Mfsd12 Mgat1 Micos13 Mid1ip1 Mien1
Mier1 Mif Mif4gd Miip Mios Mitd1 Mitf Mknk2 Mkx Mllt1 Mlst8 Mlx Mmp10 Mmp3 Mmp8 Mmrn1 Mnmip1 Mob3b Mocos Mon1a Morf4l2 Morn2 Mpdu1 Mphosph10 Mpst
Mpv17l2 Mpzl2 Mras Mrpl11 Mrpl14 Mrpl22 Mrpl23 Mrpl24 Mrpl32 Mrpl33 Mrpl34 Mrpl38 Mrpl40 Mrpl41 Mrpl53 Mrpl54 Mrpl9 Mrps12 Mrps15 Mrps18a Mrps18b Mrps2 Mrps23 Mrps26 Mrps27
Mrps34 Mrps35 Mrto4 Ms4a15 Ms4a4a Msr1 Mt4 Mta2 Mtdh Mtfr1 Mthfd2 Mtmr14 Mtrr Mxi1 Myg1 Mynn Naa10 Naa15 Naa20 Naa38 Nabp1 Naca Naf1 Nampt Nanos1
Nanp Nans Nap1l1 Nat9 Naxe Nck1 Nckap1 Ncoa7 Ndc1 Ndufa11 Ndufa13 Ndufa2 Ndufa3 Ndufa7 Ndufb11b Ndufb3 Ndufb7 Ndufb9 Ndufs5 Ndufs8 Nedd4 Nedd9 Nek7 Nelfe Nenf
Neto2 Neu1 Neu4 Neurog2 Nfe2l2 Nfil3 Nfkb1 Nfkb2 Nfkbia Nfkbib Nfkbil1 Ngdn Ngf Nhej1 Nifk Nip7 Nkain4 Nkiras1 Nkx3-1 Nkx6-2 Nle1 Nme1 Nme2 Nmt1 Nnmt
Noa1 Nob1 Noc2l Noc3l Noct Nog Nol11 Nolc1 Nop10 Nop14 Nop16 Nop2 Nop56 Nop58 Npas2 Npbwr1 Npc1 Npffr1 Npm1 Nprl2 Nptx2 Nr1d1 Nr1h2 Nr2c2ap Nrbf2
Nrbp1 Nrg2 Nrip1 Nsf Nt5c Ntmt1 Nuak2 Nubp2 Nudc Nudcd1 Nudt14 Nup35 Nup88 Nup98 Nupr1 Nutf2 Nxt1 Obp2a Obp2b Odc1 Optn Orc5 Ormdl2 Osbpl2 Oser1
Osmr Osr1 Ostm1 Otub1 Otud6a Oxr1 P2rx5 P4ha1 Pafah1b3 Paics Paip1 Paip2 Pak1ip1 Pam16 Panx2 Papola Papolb Pard6a Parp9 Pcbd1 Pcgf5 Pcid2 Pcna Pcnx4 Pcsk1
Pctp Pdcd6ip Pdcl3 Pde4b Pde6d Pdia4 Pdk4 Pdpn Pdrg1 Pds5a Pdzk1ip1 Pef1 Peli3 Pemt Pes1 Pfdn2 Pfdn5 Pfdn6 Pfkfb3 Pfn1 Pgam5 Pgap6 Pgm3 Phc2 Phf1
Phf20 Phf23 Phf5a Phlda1 Phox2a Pi4k2a Pi4kb Pigh Pigq Pigt Pih1d1 Pim1 Pinx1 Pip4p1 Pitx1 Piwil2 Pkig Pla1a Pla2g15 Pla2g2a Plaur Plekha1 Plekhm2 Plekho1 Plin2
Plin3 Pllp Plp2 Plpbp Pno1 Pnp Pnpla6 Pnpla8 Pnpo Pnrc1 Poc1a Poc1b Pold2 Pold3 Pole3 Pole4 Polr1b Polr1c Polr1d Polr1e Polr1h Polr2d Polr2e Polr2f Polr2h
Polr2i Polr2j Polr2l Polr3d Polr3e Polr3gl Pomgnt1 Pomgnt2 Pomt2 Pop7 Por Postn Pou3f2 Pou3f3 Ppa1 Ppan Ppat Ppia Ppib Ppid Ppil1 Ppm1g Ppp1ca Ppp1r11 Ppp1r15b
Ppp1r18 Ppp1r1a Ppp1r27 Ppp1r35 Ppp1r7 Ppp2r2a Ppp3cc Ppp4c Ppp4r2 Pprc1 Prcc Prdx2 Prdx4 Prdx5 Prdx6 Prickle3 Prkab1 Prkar2a Prkra Prlhr Prmt3 Prmt5 Prnp Prps1 Prps1l1
Prr13 Prr15l Prr18 Prrg1 Prune1 Psma2 Psma5 Psma7 Psmb1 Psmb2 Psmb3 Psmb5 Psmb6 Psmc3 Psmc4 Psmd11 Psmd3 Psmd8 Psme3 Psmg1 Ptcd1 Ptger1 Ptp4a2 Ptpn1 Ptpru
Ptrh1 Ptrh2 Pttg1 Pttg1ip Ptx3 Puf60 Pum3 Pus3 Pus7 Pvr Pwp2 Pxdc1 Pxk Pxmp2 Pyroxd1 Qrfp R3hdm4 Rab15 Rab20 Rab29 Rab35 Rab3ip Rab5c Rab5if Rabac1
Rabif Rack1 Rad1 Rad21 Rad23a Rae1 Raf1 Ralb Ralgds Raly Ramp1 Ran Ranbp9 Rangap1 Rangrf Rara Rarres1 Rarres2 Rasd1 Rasgef1b Rasl10b Rassf5 Rb1cc1 Rbbp5 Rbbp8
Rbm27 Rbm7 Rcc1 Rdh10 Rdm1 Reep3 Rela Relb Rfc2 Rffl Rgs1 Rgs16 Rhbdd2 Rhbdf2 Rhob Rhod Rhog Rhou Rint1 Riok1 Riok3 Riox2 Rlf Rmc1 Rnaseh2c
Rnd3 Rnf115 Rnf126 Rnf167 Rnf181 Rnf185 Rnf19b Rnf41 Rnh1 Rorc Rp9 Rpa1 Rpa2 Rpf2 Rpl11 Rpl13 Rpl17 Rpl18 Rpl27a Rpl28 Rpl30 Rpl35a Rpl36a Rpl36al Rpl4
Rpl8 Rpl9 Rpn1 Rpn2 Rpp21 Rpp25 Rpp25l Rpp38 Rps11 Rps15a Rps16 Rps19 Rps19bp1 Rps2 Rps20 Rps23 Rps24 Rps25 Rps29 Rps4x Rps6 Rpusd3 Rpusd4 Rrad Rras
Rrm2b Rrp12 Rrp15 Rrp36 Rrp8 Rrp9 Rrs1 Rsbn1 Rsl1d1 Rsl24d1 Rundc1 Ruvbl2 Rwdd1 Rxrb Ryk S100a13 S100a8 S100a9 S100g S1pr1 S1pr4 Saa2 Saa4 Samd1 Samsn1
Samtor Sap30bp Sat2 Sav1 Sbno2 Scamp2 Scand1 Scgb3a1 Schip1 Scn1b Scn3b Scnm1 Sct Scyl1 Sdad1 Sdc4 Sde2 Sdf2 Sdf2l1 Sdhaf2 Sec11c Sec13 Secisbp2 Seh1l Selenoi
Selenok Selenom Selenos Senp3 Senp5 Sephs2 Septin10 Serac1 Serhl Serinc2 Serp1 Serpinb8 Serpinc1 Serpind1 Serpine1 Serpinf2 Sertad1 Sesn2 Sf3b5 Sgca Sgf29 Sgms2 Sgta Sh2b2 Sh3glb1
Sh3rf1 Shmt2 Shq1 Siah2 Sik1 Sike1 Sim2 Sir2l1 Sirpa Sirt6 Siva1 Six2 Skil Sla Slbp Slc10a3 Slc15a4 Slc16a10 Slc16a6 Slc19a2 Slc1a3 Slc22a3 Slc22a4 Slc22a5 Slc25a19
Slc25a28 Slc25a33 Slc2a3 Slc30a2 Slc36a4 Slc37a1 Slc39a1 Slc39a14 Slc3a2 Slc43a2 Slc47a1 Slc50a1 Slc5a6 Slc7a5 Slc7a8 Slc9b2 Slco4a1 Slpi Smap1 Smap2 Smarcb1 Smarcc1 Smim3 Smndc1 Smpd2
Smtnl2 Smyd2 Snapc5 Snapin Snn Snorc Snrnp40 Snrnp48 Snrpb Snrpd2 Snx15 Snx5 Snx6 Soat1 Socs4 Sod2 Son Sox17 Sp3 Sp5 Spast Spata24 Spcs3 Spib Spint3
Spmip10 Spmip8 Spock1 Sppl2a Spr Spring1 Spsb1 Spsb3 Sptb Sptssa Spty2d1 Sqor Sqstm1 Sra1 Srgn Srm Srp68 Srpk1 Srprb Srpx Srxn1 Ssna1 Ssr2 Ssr4 Ssrp1
Ssu72 Ssx2ip St6gal1 St6galnac3 St6galnac6 Stam2 Stambp Stard10 Stat3 Stat5b Stc1 Stc2 Steap4 Stip1 Stk11 Stk16 Stk17b Stk25 Stk3 Stk40 Stkld1 Stom Stoml2 Strip2 Strn3
Stub1 Stx11 Stx12 Stx8 Styxl1 Sumo1 Sumo2 Sumo3 Sun2 Syf2 Syngr2 Sys1 Szrd1 Tada2a Taf10 Taf1b Taf1d Taf5l Taf7 Taldo1 Tank Tap1 Tax1bp1 Tbc1d15 Tbc1d22b
Tbc1d23 Tbcb Tbcc Tbce Tbk1 Tbl3 Tbp Tbpl1 Tbrg4 Tcim Tcn2 Tcp1 Tdh Tead3 Tead4 Tekt4 Tex10 Tfb2m Tfe3 Tfeb Tfg Tfip11 Tfpt Tgif1 Tgm2
Tgs1 Thap1 Thap11 Thap2 Thap3 Thap7 Thbd Thbs1 Thbs2 Thoc6 Thop1 Tifa Tigd3 Timm10 Timm17b Timm44 Timm50 Timm8b Timm9 Timp1 Tinf2 Tiparp Tkt Tle1 Tlr2
Tlx3 Tmbim1 Tmcc3 Tmco1 Tmed10 Tmed5 Tmeff1 Tmem100 Tmem102 Tmem11 Tmem120a Tmem138 Tmem140 Tmem147 Tmem150a Tmem176a Tmem183a Tmem216 Tmem230 Tmem256 Tmem258 Tmem45a Tmem74 Tmem81 Tmem97
Tmf1 Tmsb10 Tmub1 Tnfrsf12a Tnfrsf1a Tnip2 Tnni3 Tollip Tomm22 Tomm7 Tor1aip2 Tor3a Tpd52l1 Tpra1 Tpst2 Traf3ip2 Traf7 Trappc3 Trappc5 Trappc6a Trem1 Trim27 Trim28 Trim62 Trim63
Trip10 Trir Trit1 Trmt1 Trmt10a Trmt112 Trmt6 Trnp1 Tsc22d3 Tspan10 Tspan5 Tspan8 Tsr1 Ttc13 Ttc33 Ttc38 Ttc39b Ttf2 Tti1 Tti2 Ttll11 Tuba1a Tuba1b Tuba4a Tubb4b
Tubg1 Tubg2 Tusc2 Twnk Txlng Txndc11 Txndc12 Txndc5 Txnl1 Txnl4a Txnl4b Tyrobp U2af2 Uba2 Uba52 Ubac2 Ubald2 Ubap1 Ubash3b Ube2d3 Ube2e3 Ube2j1 Ube2j2 Ube2m Ube2q1
Ube2q2 Ube2w Ubiad1 Ubl4a Ubqln1 Ubtd1 Ubxn1 Ubxn4 Ubxn6 Uchl3 Uck1 Uck2 Ucp3 Ufc1 Ufd1 Ufm1 Ugcg Uhrf2 Uimc1 Ulk1 Uqcc2 Uqcc3 Uqcr11 Uqcrfs1 Uqcrq
Urb2 Use1 Usf1 Usp28 Usp31 Usp38 Usp53 Uspl1 Utp14a Utp18 Utp25 Utp4 Utp6 Uxt Vax1 Vdr Vezf1 Vipr2 Vkorc1l1 Vps26c Vps28 Vps37a Vps37c Vps4a Vps72
Vrk3 Vsig4 Wbp1l Wbp2 Wdcp Wdr3 Wdr46 Wdr74 Wdr83os Wnt7b Wtap Xbp1 Xpot Xrn2 Xtbd1 Yaf2 Ybx3 Yif1a Yipf1 Yipf2 Yipf3 Ypel3 Ythdf1 Ythdf2 Ywhae
Ywhah Zbtb11 Zbtb12 Zbtb2 Zbtb41 Zbtb48 Zc3h12a Zcchc10 Zcchc24 Zdhhc20 Zdhhc9 Zfand2b Zfand5 Zfp1 Zmat5 Znhit1 Znhit2 Znrd2 Zpr1 Zscan21 Zw10 Zyx Zzz3
